Organism: Homo sapiens
Source: Harmonizome dataset Tahoe Therapeutics Tahoe 100M Perturbation Atlas
Set type: drug perturbation
Association: gene-drug perturbation associations by differential expression of gene following drug perturbation
Measurement: gene expression by RNA-seq

Increased expression (100):
FTH1, MYH9, INTS6, AKAP12, FLNA, HSP90AA1, PLEC, TLE4, SLIT2, BZW1, PLOD2, ASPH, DST, NEDD4L, EEF2, ANXA2, AHNAK, HSP90AB1, HLA-C, EXT1, ABTB2, SPTBN1, ZSWIM6, NAV2, PDLIM5,
MICAL2, HLA-E, KRT18, PPP1R15A, SPTAN1, HIVEP2, ABL2, YWHAZ, VCL, TIPARP, TRIO, SEPTIN9, ATXN1, MYO1E, PFKFB3, MACF1, ASAP1, SOD2, SMAD3, ERBIN, LPP, STIP1, ANKRD33B, LAMC1, HSPH1,
MYO10, DNAJA1, CRIM1, LOC102724023, DYNC1H1, AEBP2, SEMA3C, ERRFI1, DOCK5, GALNT18, CLIC4, PALM2AKAP2, ITGA2, EIF4G1, NABP1, HERC4, PRELID2, ADAM32, GOLGB1, ARHGAP29, MBNL1, KLF12, FRMD6, COL12A1, SP100,
CALD1, SFTPA2, RALY, SAMD4A, SNX14, PHF3, BRIP1, DSCAM, SIPA1L1, ARIH1, HNRNPA2B1, SIPA1L3, AGO3, LIMA1, PPP6R3, PRKDC, SHB, LARP4B, BCAR3, SPOCK1, FSTL1, STARD13, SQSTM1, FHL2, CAPN2

Decreased expression (100):
- SERPINE1 (serpin family E member 1)
- HLA-B (major histocompatibility complex, class I, B)
- MT2A (metallothionein 2A)
- TMSB10 (thymosin beta 10)
- HSPA5 (heat shock protein family A (Hsp70) member 5)
- MT1X (metallothionein 1X)
- NALF1 (NALCN channel auxiliary factor 1)
- GAPDH (glyceraldehyde-3-phosphate dehydrogenase)
- ABI3BP (ABI family member 3 binding protein)
- FTL (ferritin light chain)
- PTMA (prothymosin alpha)
- NAMPT (nicotinamide phosphoribosyltransferase)
- MARCKS (myristoylated alanine rich protein kinase C substrate)
- SLC12A8 (solute carrier family 12 member 8)
- RPLP2 (ribosomal protein lateral stalk subunit P2)
- UBC (ubiquitin C)
- ENO1 (enolase 1)
- PFN1 (profilin 1)
- HSP90B1 (heat shock protein 90 beta family member 1)
- DLG1 (discs large MAGUK scaffold protein 1)
- IGFBP3 (insulin like growth factor binding protein 3)
- UGCG (UDP-glucose ceramide glucosyltransferase)
- B2M (beta-2-microglobulin)
- RPL23 (ribosomal protein L23)
- ATP13A3 (ATPase 13A3)
- POTEF (POTE ankyrin domain family member F)
- ABCA1 (ATP binding cassette subfamily A member 1)
- WSB1 (WD repeat and SOCS box containing 1)
- SEC61A1 (SEC61 translocon subunit alpha 1)
- NUCKS1 (nuclear casein kinase and cyclin dependent kinase substrate 1)
- RPL35A (ribosomal protein L35a)
- PCBP2 (poly(rC) binding protein 2)
- PDIA3 (protein disulfide isomerase family A member 3)
- VIM (vimentin)
- DEK (DEK proto-oncogene)
- IFI6 (interferon alpha inducible protein 6)
- RPS6 (ribosomal protein S6)
- GOLGA4 (golgin A4)
- PPME1 (protein phosphatase methylesterase 1)
- EIF4A1 (eukaryotic translation initiation factor 4A1)
- POSTN (periostin)
- TPI1 (triosephosphate isomerase 1)
- ARF4 (ARF GTPase 4)
- CCBE1 (collagen and calcium binding EGF domains 1)
- RBM39 (RNA binding motif protein 39)
- RPS19 (ribosomal protein S19)
- RPS21 (ribosomal protein S21)
- CTSD (cathepsin D)
- PABPC1 (poly(A) binding protein cytoplasmic 1)
- S100A6 (S100 calcium binding protein A6)
- CALR (calreticulin)
- MYL12B (myosin light chain 12B)
- PKM (pyruvate kinase M1/2)
- B4GALT5 (beta-1,4-galactosyltransferase 5)
- NPEPPS (aminopeptidase puromycin sensitive)
- RBM25 (RNA binding motif protein 25)
- RPS13 (ribosomal protein S13)
- IFITM3 (interferon induced transmembrane protein 3)
- TMEM41B (transmembrane protein 41B)
- TPM1 (tropomyosin 1)
- PLCB4 (phospholipase C beta 4)
- MMP12 (matrix metallopeptidase 12)
- RPL35 (ribosomal protein L35)
- SRSF11 (serine and arginine rich splicing factor 11)
- ARFGEF2 (ARF guanine nucleotide exchange factor 2)
- RPL37 (ribosomal protein L37)
- KHDRBS1 (KH RNA binding domain containing, signal transduction associated 1)
- P4HB (prolyl 4-hydroxylase subunit beta)
- RPL28 (ribosomal protein L28)
- TFG (trafficking from ER to golgi regulator)
- PTPN12 (protein tyrosine phosphatase non-receptor type 12)
- F3 (coagulation factor III, tissue factor)
- KPNB1 (karyopherin subunit beta 1)
- OSMR (oncostatin M receptor)
- HNRNPU (heterogeneous nuclear ribonucleoprotein U)
- MAP4K5 (mitogen-activated protein kinase kinase kinase kinase 5)
- TXNRD1 (thioredoxin reductase 1)
- ANP32B (acidic nuclear phosphoprotein 32 family member B)
- NAP1L1 (nucleosome assembly protein 1 like 1)
- SCD (stearoyl-CoA desaturase)
- PTBP3 (polypyrimidine tract binding protein 3)
- BASP1 (brain abundant membrane attached signal protein 1)
- CANX (calnexin)
- MYL6 (myosin light chain 6)
- MATR3 (matrin 3)
- RPL36A (ribosomal protein L36a)
- PGK1 (phosphoglycerate kinase 1)
- BCAT1 (branched chain amino acid transaminase 1)
- IPO7 (importin 7)
- POMP (proteasome maturation protein)
- SLC25A36 (solute carrier family 25 member 36)
- SEPTIN7 (septin 7)
- S100A11 (S100 calcium binding protein A11)
- LUC7L3 (LUC7 like 3 pre-mRNA splicing factor)
- JUN (Jun proto-oncogene, AP-1 transcription factor subunit)
- VMP1 (vacuole membrane protein 1)
- RBPJ (recombination signal binding protein for immunoglobulin kappa J region)
- NPPB (natriuretic peptide B)
- IFITM1 (interferon induced transmembrane protein 1)
- RPS3 (ribosomal protein S3)

Gene set: Oleic acid_J82
Oleic acid perturbation in J82 cell line (Tahoe Therapeutics)
